# CPC017 HEPG2 6H-daunorubicin-10.0

Organism: Homo sapiens
Source: Enrichr library LINCS L1000 Chem Pert
Set type: genes differentially expressed after treatment with a drug or compound
Resource: https://clue.io/

Up-regulated or higher (69):
FAM50B CIB2 SPICE1 TMPRSS11D CDKN2D CASP1 DOCK6 GPRASP3 JUN ASCL1 ATP6V0A1 NKAPD1 NDUFS6 PPP1R7 HTR3A EID1 COCH ITGA8 IGSF3 KCNJ3 ARHGEF6 INF2 RETSAT SGF29 NR3C2
DPP4 IGFALS ELOC AAK1 NR0B2 ALMS1 PRKCI EPS15 AAGAB MPP3 NOTCH2 FNDC3A ZNF862 PHC1 PYGL HNRNPA3 LDB3 YWHAH-AS1 ARHGAP22 HTR2C ALDH4A1 NR3C1 ESR1 WWC2 HUS1
MAPRE3 APOOL DPT SLC25A4 ARHGAP19 IGF2R PRR16 NOS2 PRPF18 KBTBD11 CCND2 SIGLEC8 PLK1 OGT PTMA ING1 CLOCK NR0B1 ETAA1

Down-regulated or lower (157):
COL6A1 APEH PSMD2 IGSF9B CARMIL1 GATA3 ESR1 SKIC2 CASP6 FCGBP EML3 COPZ2 ARHGAP25 AVPR2 BEX4 ATG9A CENPC ESS2 FUT3 ARF6 ADH5 HSPH1 DR1 HROB IPO13
HHEX BTBD7 SPAG7 RFC2 SMNDC1 GZMA GTPBP1 KIF14 GTF2E2 SPR FNBP1 MELK HIKESHI ADAM22 SERPINA6 ADAMTS7 CSF3 KAT6A ARHGAP32 HDGFL3 P4HTM HFE PPAT NNT ARIH2
ISOC1 WASHC5 CASP3 FKBP4 COL9A2 ICAM1 COPS8 JPT2 PSMC6 PLXNA1 TLCD3A AOX1 CCL5 COQ8A FLAD1 CTF1 LOC644450 CIAO3 BMS1 ENPP1 API5 CCR2 PAXBP1 DNAJA3 BCR
GPR107 ARL4D KLHL21 CACYBP LHX1 KXD1 RAB11B BTC GNAS SLC19A4P ACTL7A ZNF586 ANKRA2 CYP4A11 HDAC6 CHRNA5 TAF6 ARPC2 CTRL ZNF175 FGFR1 QTGAL ARHGAP28 RAB3GAP1 CCHCR1
HADH BNC2 TASOR2 ANGPTL2 C5 CYRIA EED MAP2K5 TMCO1 GPR65 CELF3 ARID5B FBXL12 CCND3 ADAMTS2 FAM13A CYLD GBX2 RHOV ENTREP3 PTPRF CACNA1I SLC22A1 DNM1 ACO2
DHRS2 CCL25 SH3BP5 LINC00597 COL8A1 CA4 CDC14B CLEC16A BMP15 JADE2 CALM3 CORO1A GGA2 ICAM3 ATP2C1 USP14 MNAT1 ATP5MJ DDR2 GRIK1 C3 IGFBP1 STAT3 FN1 ANXA5
CSTF1 CHTOP CPOX PAX8 POU5F1P4 PLSCR3 SIRT5
